# CPC017 MCF7 24H-l-733,060 hydrochloride-10.0

Organism: Homo sapiens
Source: Enrichr library LINCS L1000 Chem Pert
Set type: genes differentially expressed after treatment with a drug or compound
Resource: https://clue.io/

Up-regulated or higher (45):
IFT81, CCL17, NAXD, CRY2, FGA, CBFA2T2, CRTC3, FOXG1, DLGAP4, NOTCH1, TAX1BP1, CYP39A1, ENPP1, CHRDL1, DPF2, PROS1, CDC20, CACNA1D, CR2, ARHGAP28, GHR, CEP76, CA12, DYRK1B, NVL,
MEST, LMO4, LHCGR, BHLHE40, STK10, GMNN, JPT2, CTNNA1, LRP3, FOXI1, XK, APOE, DSG2, GRM4, CDC14B, TMEM230, ASAP2, AKR1C3, CACYBP, AMACR

Down-regulated or lower (10):
- ARFRP1 (ARF related protein 1)
- ASPN (asporin)
- ELOC (elongin C)
- GATA3 (GATA binding protein 3)
- GORASP2 (golgi reassembly stacking protein 2)
- MBD3 (methyl-CpG binding domain protein 3)
- PTPRK (protein tyrosine phosphatase receptor type K)
- TMEM132A (transmembrane protein 132A)
- WWC2 (WW and C2 domain containing 2)
- ZNHIT6 (zinc finger HIT-type containing 6)
